Organism: Homo sapiens
Source: Enrichr library LINCS L1000 Chem Pert
Set type: genes differentially expressed after treatment with a drug or compound
Resource: https://clue.io/

Up-regulated or higher (32):
SLC15A2 CP MT1M IFI44L GALNT12 LOC100505650 GAB2 NRCAM ACAA1 CDC42 YWHAE MT1F IL6 UBE2E1 ITGB5 DNAJB9 AKR1C2 DYNLT3 SEL1L3 KRT7 CCL2 AKR1C3 PIK3C2B EGR1 CLDN10
TSPAN13 TNS3 PTGER4 STAT1 XYLT1 CREB1 POLG2

Down-regulated or lower (32):
- A2M (alpha-2-macroglobulin)
- ABCC5 (ATP binding cassette subfamily C member 5)
- ADM (adrenomedullin)
- ANP32A (acidic nuclear phosphoprotein 32 family member A)
- BSG (basigin (Ok blood group))
- CCNE2 (cyclin E2)
- CCT2 (chaperonin containing TCP1 subunit 2)
- CD36 (CD36 molecule (CD36 blood group))
- DEGS1 (delta 4-desaturase, sphingolipid 1)
- ECM1 (extracellular matrix protein 1)
- ENO1 (enolase 1)
- FABP4 (fatty acid binding protein 4)
- FUS (FUS DNA/RNA binding protein)
- GOLGA8A (golgin A8 family member A)
- GSDME (gasdermin E)
- KLF6 (KLF transcription factor 6)
- LAMP1 (lysosome associated membrane protein 1)
- MME (membrane metalloendopeptidase)
- NELL2 (neural EGFL like 2)
- NETO2 (neuropilin and tolloid like 2)
- NRN1 (neuritin 1)
- NUSAP1 (nucleolar and spindle associated protein 1)
- PLTP (phospholipid transfer protein)
- PTP4A1 (protein tyrosine phosphatase 4A1)
- RHOB (ras homolog family member B)
- SCD (stearoyl-CoA desaturase)
- SCGB2A2 (secretoglobin family 2A member 2)
- SLC16A3 (solute carrier family 16 member 3)
- SPP1 (secreted phosphoprotein 1)
- VDAC1 (voltage dependent anion channel 1)
- YWHAE (tyrosine 3-monooxygenase/tryptophan 5-monooxygenase activation protein epsilon)
- ZW10 (zw10 kinetochore protein)

Set: LJP007 PC3 24H-BMS-777607-10
